Organism: Homo sapiens
Source: Enrichr library LINCS L1000 Chem Pert
Set type: genes differentially expressed after treatment with a drug or compound
Resource: https://clue.io/

Up-regulated or higher (33):
- FFAR2 (free fatty acid receptor 2)
- POU5F1P4 (POU class 5 homeobox 1 pseudogene 4)
- MYO10 (myosin X)
- RAP1GAP (RAP1 GTPase activating protein)
- NOSIP (nitric oxide synthase interacting protein)
- ACTB (actin beta)
- HSD17B11 (hydroxysteroid 17-beta dehydrogenase 11)
- CCNH (cyclin H)
- SORBS3 (sorbin and SH3 domain containing 3)
- TRAPPC3 (trafficking protein particle complex subunit 3)
- AQP1 (aquaporin 1 (Colton blood group))
- REG1CP (regenerating family member 1 gamma, pseudogene)
- BABAM2 (BRISC and BRCA1 A complex member 2)
- BAZ2A (bromodomain adjacent to zinc finger domain 2A)
- ARID5B (AT-rich interaction domain 5B)
- CNPPD1 (cyclin Pas1/PHO80 domain containing 1)
- CHRNG (cholinergic receptor nicotinic gamma subunit)
- ABCC10 (ATP binding cassette subfamily C member 10)
- NR3C1 (nuclear receptor subfamily 3 group C member 1)
- CAPN10 (calpain 10)
- CA14 (carbonic anhydrase 14)
- HOXA1 (homeobox A1)
- SYK (spleen associated tyrosine kinase)
- CARMIL1 (capping protein regulator and myosin 1 linker 1)
- CHRNA3 (cholinergic receptor nicotinic alpha 3 subunit)
- ATP5F1D (ATP synthase F1 subunit delta)
- TLCD3A (TLC domain containing 3A)
- APPBP2 (amyloid beta precursor protein binding protein 2)
- CCND1 (cyclin D1)
- WASHC3 (WASH complex subunit 3)
- PDLIM2 (PDZ and LIM domain 2)
- HIRA (histone cell cycle regulator)
- STK10 (serine/threonine kinase 10)

Down-regulated or lower (43):
- ABCC8 (ATP binding cassette subfamily C member 8)
- ACKR4 (atypical chemokine receptor 4)
- ACTL7A (actin like 7A)
- ARHGAP25 (Rho GTPase activating protein 25)
- ASS1 (argininosuccinate synthase 1)
- AVEN (apoptosis and caspase activation inhibitor)
- B3GALT1 (beta-1,3-galactosyltransferase 1)
- CANT1 (calcium activated nucleotidase 1)
- CASKIN2 (CASK interacting protein 2)
- CD163 (CD163 molecule)
- CHD8 (chromodomain helicase DNA binding protein 8)
- CLSTN1 (calsyntenin 1)
- CLUL1 (clusterin like 1)
- COX7C (cytochrome c oxidase subunit 7C)
- CPA2 (carboxypeptidase A2)
- CPNE3 (copine 3)
- CRB1 (crumbs cell polarity complex component 1)
- CREBBP (CREB binding lysine acetyltransferase)
- CYP1A1 (cytochrome P450 family 1 subfamily A member 1)
- ELSPBP1 (epididymal sperm binding protein 1)
- GDI2 (GDP dissociation inhibitor 2)
- GJB5 (gap junction protein beta 5)
- GP2 (glycoprotein 2)
- HSPH1 (heat shock protein family H (Hsp110) member 1)
- HTR2C (5-hydroxytryptamine receptor 2C)
- HTR3A (5-hydroxytryptamine receptor 3A)
- IDH2 (isocitrate dehydrogenase (NADP(+)) 2)
- IGFBP1 (insulin like growth factor binding protein 1)
- ITGA2 (integrin subunit alpha 2)
- KRT31 (keratin 31)
- LHFPL6 (LHFPL tetraspan subfamily member 6)
- LINC01565 (long independently transcribed non-coding RNA 1565)
- LMX1B (LIM homeobox transcription factor 1 beta)
- LPGAT1 (lysophosphatidylglycerol acyltransferase 1)
- MELK (maternal embryonic leucine zipper kinase)
- MROH9 (maestro heat like repeat family member 9)
- NEU2 (neuraminidase 2)
- NPRL2 (NPR2 like, GATOR1 complex subunit)
- NRAS (NRAS proto-oncogene, GTPase)
- PARM1 (prostate androgen-regulated mucin-like protein 1)
- PRB1 (proline rich protein BstNI subfamily 1)
- RRN3 (RNA polymerase I transcription factor RRN3)
- ZNF586 (zinc finger protein 586)

Gene set: CPC006 A375 6H-wortmannin-10.0
